Organism: Homo sapiens
Source: Harmonizome dataset LINCS L1000 CMAP Signatures of Differentially Expressed Genes for Small Molecules
Set type: small molecule perturbation
Association: gene-small molecule associations by differential expression of gene following small molecule perturbation
Measurement: gene expression by L1000 assay

Increased expression (43):
1060P11.3, ADAM19, ANXA6, BCHE, BMP4, CCL2, CCN1, CDC42EP3, CTNNAL1, CTTN, DKK1, DUSP4, DUSP5, DUSP6, EFEMP1, EGFR, EPHB2, FOSL1, FXYD5, GFPT2, IER3, IL7R, ITGA5, MT1E, MT1F,
MT1G, MT1H, MT1HL1, MT1M, MT1X, MT2A, NFKBIA, PHLDA1, PLAUR, PTX3, RELB, RTN3, SCG5, SERPINB2, SERPINE1, SOWAHC, TSPAN5, VEGFA

Decreased expression (49):
- AKR1C1 (aldo-keto reductase family 1 member C1)
- AKR1C2 (aldo-keto reductase family 1 member C2)
- AKR1C3 (aldo-keto reductase family 1 member C3)
- BAMBI (BMP and activin membrane bound inhibitor)
- CALR (calreticulin)
- CCNG2 (cyclin G2)
- CDH1 (cadherin 1)
- CDH11 (cadherin 11)
- COMMD3 (COMM domain containing 3)
- CXCL14 (C-X-C motif chemokine ligand 14)
- EAPP (E2F associated phosphoprotein)
- FBXL12 (F-box and leucine rich repeat protein 12)
- FGA (fibrinogen alpha chain)
- FGB (fibrinogen beta chain)
- FGG (fibrinogen gamma chain)
- H2AC6 (H2A clustered histone 6)
- HPGD (15-hydroxyprostaglandin dehydrogenase)
- IFIT1 (interferon induced protein with tetratricopeptide repeats 1)
- ISG15 (ISG15 ubiquitin like modifier)
- ITM2A (integral membrane protein 2A)
- KRT10 (keratin 10)
- LPL (lipoprotein lipase)
- LXN (latexin)
- MMD (monocyte to macrophage differentiation associated)
- MMP7 (matrix metallopeptidase 7)
- MPC2 (mitochondrial pyruvate carrier 2)
- MSRB2 (methionine sulfoxide reductase B2)
- MTA1 (metastasis associated 1)
- NPY1R (neuropeptide Y receptor Y1)
- PCMTD2 (protein-L-isoaspartate (D-aspartate) O-methyltransferase domain containing 2)
- PDE4B (phosphodiesterase 4B)
- PDZK1 (PDZ domain containing 1)
- PECR (peroxisomal trans-2-enoyl-CoA reductase)
- PLEK (pleckstrin)
- PTGS2 (prostaglandin-endoperoxide synthase 2)
- RAP1GAP (RAP1 GTPase activating protein)
- RBP4 (retinol binding protein 4)
- RGS1 (regulator of G protein signaling 1)
- SAR1B (secretion associated Ras related GTPase 1B)
- SLC1A1 (solute carrier family 1 member 1)
- SMC1A (structural maintenance of chromosomes 1A)
- SNX10 (sorting nexin 10)
- SPP1 (secreted phosphoprotein 1)
- ST3GAL5 (ST3 beta-galactoside alpha-2,3-sialyltransferase 5)
- TMEM47 (transmembrane protein 47)
- TOX3 (TOX high mobility group box family member 3)
- TSPAN13 (tetraspanin 13)
- TSPAN6 (tetraspanin 6)
- UGT2B28 (UDP glucuronosyltransferase family 2 member B28)

Gene set: BRD-K58214070_N-{3-[(2-Chloro-acetyl)-(4-nitro-phenyl)-amino]-propyl}-2,2,2-trifluoro-acetamide_A549_24.0_h_10.0_um
